Organism: Homo sapiens
Source: Enrichr library Proteomics Drug Atlas 2023
Set type: proteins whose abundance changes after treatment with a compound
Resource: https://www.nature.com/articles/s41587-022-01539-0

Up-regulated or higher (142):
- ACTN3 (actinin alpha 3)
- LAMC2 (laminin subunit gamma 2)
- ABCA3 (ATP binding cassette subfamily A member 3)
- F13A1 (coagulation factor XIII A chain)
- AFG1L (AFG1 like ATPase)
- KLK7 (kallikrein related peptidase 7)
- ZFP36 (ZFP36 zinc finger CCCH-type)
- TRIML2 (tripartite motif family like 2)
- BEND7 (BEN domain containing 7)
- MBP (myelin basic protein)
- COL14A1 (collagen type XIV alpha 1 chain)
- RALGAPA2 (Ral GTPase activating protein catalytic subunit alpha 2)
- GPRC5A (G protein-coupled receptor class C group 5 member A)
- MCL1 (MCL1 apoptosis regulator, BCL2 family member)
- FBLIM1 (filamin binding LIM protein 1)
- HNRNPK (heterogeneous nuclear ribonucleoprotein K)
- GEM (GTP binding protein overexpressed in skeletal muscle)
- AKAP12 (A-kinase anchoring protein 12)
- IL27RA (interleukin 27 receptor subunit alpha)
- BSG (basigin (Ok blood group))
- JUNB (JunB proto-oncogene, AP-1 transcription factor subunit)
- PRNP (prion protein (Kanno blood group))
- SCAND1 (SCAN domain containing 1)
- TNFAIP1 (TNF alpha induced protein 1)
- CCDC90B (coiled-coil domain containing 90B)
- SNX33 (sorting nexin 33)
- LRRC46 (leucine rich repeat containing 46)
- PPCDC (phosphopantothenoylcysteine decarboxylase)
- AKR1C3 (aldo-keto reductase family 1 member C3)
- BHLHA15 (basic helix-loop-helix family member a15)
- SP140 (SP140 nuclear body protein)
- ZNF696 (zinc finger protein 696)
- FOSL1 (FOS like 1, AP-1 transcription factor subunit)
- SDR16C5 (short chain dehydrogenase/reductase family 16C member 5)
- ALDH1A1 (aldehyde dehydrogenase 1 family member A1)
- EFL1 (elongation factor like GTPase 1)
- ZNF490 (zinc finger protein 490)
- BCDIN3D (BCDIN3 domain containing RNA methyltransferase)
- PLA2G12A (phospholipase A2 group XIIA)
- APOE (apolipoprotein E)
- MYADM (myeloid associated differentiation marker)
- ITGA2 (integrin subunit alpha 2)
- ABHD13 (abhydrolase domain containing 13)
- DLST (dihydrolipoamide S-succinyltransferase)
- SEMA3B (semaphorin 3B)
- TBC1D8 (TBC1 domain family member 8)
- STMN3 (stathmin 3)
- MBOAT2 (membrane bound glycerophospholipid O-acyltransferase 2)
- SERPINB8 (serpin family B member 8)
- NTSR1 (neurotensin receptor 1)
- PRAG1 (PEAK1 related, kinase-activating pseudokinase 1)
- FTL (ferritin light chain)
- PRELID3B (PRELI domain containing 3B)
- CRLF1 (cytokine receptor like factor 1)
- ZFP36L1 (ZFP36 like 1 zinc finger CCCH-type)
- VDR (vitamin D receptor)
- PLEKHG6 (pleckstrin homology and RhoGEF domain containing G6)
- CYP24A1 (cytochrome P450 family 24 subfamily A member 1)
- S100A14 (S100 calcium binding protein A14)
- BCAR3 (BCAR3 adaptor protein, NSP family member)
- SERPINB9 (serpin family B member 9)
- RFFL (ring finger and FYVE like domain containing E3 ubiquitin protein ligase)
- ITGB1 (integrin subunit beta 1)
- RANBP17 (RAN binding protein 17)
- CAB39 (calcium binding protein 39)
- RHBDF1 (rhomboid 5 homolog 1)
- UPP1 (uridine phosphorylase 1)
- PPP1R14B (protein phosphatase 1 regulatory inhibitor subunit 14B)
- GDE1 (glycerophosphodiester phosphodiesterase 1)
- CLGN (calmegin)
- ERMARD (ER membrane associated RNA degradation)
- ABHD2 (abhydrolase domain containing 2, acylglycerol lipase)
- AP5S1 (adaptor related protein complex 5 subunit sigma 1)
- VPS37B (VPS37B subunit of ESCRT-I)
- HGFAC (HGF activator)
- TGFB1I1 (transforming growth factor beta 1 induced transcript 1)
- COL12A1 (collagen type XII alpha 1 chain)
- FADS1 (fatty acid desaturase 1)
- PRG4 (proteoglycan 4)
- TRIM38 (tripartite motif containing 38)
- VPS54 (VPS54 subunit of GARP complex)
- CDH1 (cadherin 1)
- BORCS6 (BLOC-1 related complex subunit 6)
- ZBED6 (zinc finger BED-type containing 6)
- TOMM7 (translocase of outer mitochondrial membrane 7)
- SLC19A2 (solute carrier family 19 member 2)
- MBNL2 (muscleblind like splicing regulator 2)
- SPIN4 (spindlin family member 4)
- NDUFA11 (NADH:ubiquinone oxidoreductase subunit A11)
- TMEM40 (transmembrane protein 40)
- GDF15 (growth differentiation factor 15)
- TANGO2 (transport and golgi organization 2 homolog)
- ABCD4 (ATP binding cassette subfamily D member 4)
- CYP51A1 (cytochrome P450 family 51 subfamily A member 1)
- HBA1 (hemoglobin subunit alpha 1)
- CMC4 (C-X9-C motif containing 4)
- SLC35F6 (solute carrier family 35 member F6)
- RHOF (ras homolog family member F, filopodia associated)
- MED31 (mediator complex subunit 31)
- FOSL2 (FOS like 2, AP-1 transcription factor subunit)
- ELOVL6 (ELOVL fatty acid elongase 6)
- ERRFI1 (ERBB receptor feedback inhibitor 1)
- TIMP2 (TIMP metallopeptidase inhibitor 2)
- DDIT4 (DNA damage inducible transcript 4)
- COQ5 (coenzyme Q5, methyltransferase)
- ALG3 (ALG3 alpha-1,3- mannosyltransferase)
- BMPR1B (bone morphogenetic protein receptor type 1B)
- TNFRSF6B (TNF receptor superfamily member 6b)
- SEMA4D (semaphorin 4D)
- JCAD (junctional cadherin 5 associated)
- SERPINB1 (serpin family B member 1)
- THSD4 (thrombospondin type 1 domain containing 4)
- GATA2 (GATA binding protein 2)
- CEBPB (CCAAT enhancer binding protein beta)
- TPGS2 (tubulin polyglutamylase complex subunit 2)
- TRIM23 (tripartite motif containing 23)
- PRDM11 (PR/SET domain 11)
- TPST1 (tyrosylprotein sulfotransferase 1)
- MELTF (melanotransferrin)
- GTF2A1 (general transcription factor IIA subunit 1)
- MICAL2 (microtubule associated monooxygenase, calponin and LIM domain containing 2)
- MYRF (myelin regulatory factor)
- TSPAN4 (tetraspanin 4)
- KIAA1671 (KIAA1671)
- ANAPC11 (anaphase promoting complex subunit 11)
- TXNRD1 (thioredoxin reductase 1)
- FTH1 (ferritin heavy chain 1)
- NRXN3 (neurexin 3)
- TRPM7 (transient receptor potential cation channel subfamily M member 7)
- WDR47 (WD repeat domain 47)
- KLK6 (kallikrein related peptidase 6)
- TRIM56 (tripartite motif containing 56)
- HERPUD1 (homocysteine inducible ER protein with ubiquitin like domain 1)
- ABCB1 (ATP binding cassette subfamily B member 1)
- RBPJL (recombination signal binding protein for immunoglobulin kappa J region like)
- EFNB2 (ephrin B2)
- ARG2 (arginase 2)
- BLOC1S5 (biogenesis of lysosomal organelles complex 1 subunit 5)
- SOX9 (SRY-box transcription factor 9)
- STARD5 (StAR related lipid transfer domain containing 5)
- BPTF (bromodomain PHD finger transcription factor)
- WSB2 (WD repeat and SOCS box containing 2)

Down-regulated or lower (149):
SPC24, MARK4, CKM, NDUFA2, SIX5, RNF111, MED12L, ZNF511, SLC41A2, PSRC1, TNNC2, RNASEH1, DDX60L, EPB41L1, ZNF22, TLL2, KIAA0232, GLUL, SRRD, DIPK1A, APLF, VIM, NADSYN1, CLTA, FRK,
RGN, SPPL3, METTL17, RNF4, HOXB4, RAB24, SLC38A12, AXL, ABTB2, HSPA1L, SF1, KCTD6, NRP1, PIM1, DYNC2LI1, CDKN1B, PPFIBP1, VAMP8, MYH13, ZNF652, TLE1, ATMIN, PRXL2C, OSGIN2, SLC25A30,
COQ10B, STARD4, PTMA, IGFN1, TMEM9, CLU, GEMIN7, DUSP6, KLHL5, LRRC58, ZNF317, PTPRB, HMGCR, CFAP410, MICOS10, RYK, VMA22, DNAL4, NHSL1, MSX1, CDC25B, MOCS1, MSMO1, MGAT4B, ART5,
LRFN1, PACC1, MICB, ISCA2, BRD10, ZNF496, BCL2L13, RBMX2, ALKBH1, SUCO, ATP6V1F, PIP, GID4, HFE, PCNX1, ZIC2, TEN1, UBE2E2, MAGEF1, LAMA3, LCORL, CLCN7, MPHOSPH9, ITGA7, ZSWIM9,
N4BP3, ZNF430, MED30, RAD51D, KMT2B, HOXA7, TFAP2A, PEX5, TECR, SMC1B, GXYLT1, TBC1D12, RAB6D, TSR2, METTL9, SEPTIN4, CCND3, TMEM128, RNF6, DPYSL2, COA5, CCNG1, TNS1, CNPY2, PABPC1,
EGR1, PEG10, MTRF1, PTMS, TMUB1, TAF4B, GPI, ZNF761, LYRM1, IFI30, RPL26, DKK1, SMIM26, TMEM63A, SDHB, UNC93B1, ARHGEF4, SLC2A4RG, PPT2, ZNF655, MEGF6, SET, MCC, ZNF124

Set: Paricalcitol
